Dexmedetomidine_NCI-H460
Homo sapiens, Harmonizome dataset Tahoe Therapeutics Tahoe 100M Perturbation Atlas

Dexmedetomidine perturbation in NCI-H460 cell line (Tahoe Therapeutics)

Set type: drug perturbation
Association: gene-drug perturbation associations by differential expression of gene following drug perturbation
Measurement: gene expression by RNA-seq

Increased expression (100):
- GBE1 (1,4-alpha-glucan branching enzyme 1)
- GPRC5A (G protein-coupled receptor class C group 5 member A)
- NDRG1 (N-myc downstream regulated 1)
- FLNA (filamin A)
- EEF1A1 (eukaryotic translation elongation factor 1 alpha 1)
- RPS2 (ribosomal protein S2)
- POTEF (POTE ankyrin domain family member F)
- NCOR2 (nuclear receptor corepressor 2)
- PHLDA1 (pleckstrin homology like domain family A member 1)
- HSP90AA1 (heat shock protein 90 alpha family class A member 1)
- FLNB (filamin B)
- HIVEP2 (HIVEP zinc finger 2)
- SLCO4A1 (solute carrier organic anion transporter family member 4A1)
- MSN (moesin)
- HSPA8 (heat shock protein family A (Hsp70) member 8)
- TPM3 (tropomyosin 3)
- NPM1 (nucleophosmin 1)
- PRELID2 (PRELI domain containing 2)
- FTH1 (ferritin heavy chain 1)
- DTNA (dystrobrevin alpha)
- EEF2 (eukaryotic translation elongation factor 2)
- LAMA5 (laminin subunit alpha 5)
- GLS2 (glutaminase 2)
- SRRM2 (serine/arginine repetitive matrix 2)
- RPL3 (ribosomal protein L3)
- SLC2A3 (solute carrier family 2 member 3)
- HNRNPA1 (heterogeneous nuclear ribonucleoprotein A1)
- INTS6 (integrator complex subunit 6)
- CABIN1 (calcineurin binding protein 1)
- LENG8 (leukocyte receptor cluster member 8)
- PRRC2A (proline rich coiled-coil 2A)
- PER1 (period circadian regulator 1)
- FOSL1 (FOS like 1, AP-1 transcription factor subunit)
- POLR2A (RNA polymerase II subunit A)
- MEF2D (myocyte enhancer factor 2D)
- DOT1L (DOT1 like histone lysine methyltransferase)
- ATXN2L (ataxin 2 like)
- TNIP1 (TNFAIP3 interacting protein 1)
- CTIF (cap binding complex dependent translation initiation factor)
- BHLHE40 (basic helix-loop-helix family member e40)
- INTS1 (integrator complex subunit 1)
- NFE2L1 (NFE2 like bZIP transcription factor 1)
- PCBP2 (poly(rC) binding protein 2)
- RUNX1 (RUNX family transcription factor 1)
- CRIM1 (cysteine rich transmembrane BMP regulator 1)
- KMT2D (lysine methyltransferase 2D)
- MYC (MYC proto-oncogene, bHLH transcription factor)
- MCL1 (MCL1 apoptosis regulator, BCL2 family member)
- ACBD3 (acyl-CoA binding domain containing 3)
- RPL17-C18orf32 (RPL17-C18orf32 readthrough)
- SUPT6H (SPT6 homolog, histone chaperone and transcription elongation factor)
- MAFK (MAF bZIP transcription factor K)
- EGLN1 (egl-9 family hypoxia inducible factor 1)
- ZMIZ1 (zinc finger MIZ-type containing 1)
- SEC24A (SEC24 homolog A, COPII component)
- EP400 (E1A binding protein p400)
- DSCAM (DS cell adhesion molecule)
- MYH9 (myosin heavy chain 9)
- BRD2 (bromodomain containing 2)
- ARHGEF2 (Rho/Rac guanine nucleotide exchange factor 2)
- CTBP2 (C-terminal binding protein 2)
- MIDEAS (mitotic deacetylase associated SANT domain protein)
- SLC2A1 (solute carrier family 2 member 1)
- RPS12 (ribosomal protein S12)
- CSRP1 (cysteine and glycine rich protein 1)
- SHC1 (SHC adaptor protein 1)
- SEC24D (SEC24 homolog D, COPII component)
- ERRFI1 (ERBB receptor feedback inhibitor 1)
- CTNNAL1 (catenin alpha like 1)
- BRD4 (bromodomain containing 4)
- FOSL2 (FOS like 2, AP-1 transcription factor subunit)
- BCL9L (BCL9 like)
- FAM219A (family with sequence similarity 219 member A)
- ABL2 (ABL proto-oncogene 2, non-receptor tyrosine kinase)
- CAMTA1 (calmodulin binding transcription activator 1)
- TRA2B (transformer 2 beta homolog)
- FUS (FUS DNA/RNA binding protein)
- JUP (junction plakoglobin)
- SDK1 (sidekick cell adhesion molecule 1)
- MNT (MAX network transcriptional repressor)
- KDM4B (lysine demethylase 4B)
- SURF4 (surfeit 4)
- MCTP1 (multiple C2 and transmembrane domain containing 1)
- ENTPD7 (ectonucleoside triphosphate diphosphohydrolase 7)
- EIF4A2 (eukaryotic translation initiation factor 4A2)
- PPP1R3C (protein phosphatase 1 regulatory subunit 3C)
- RPL27 (ribosomal protein L27)
- RPS18 (ribosomal protein S18)
- BMP6 (bone morphogenetic protein 6)
- KLHL29 (kelch like family member 29)
- RPL5 (ribosomal protein L5)
- CREB3L2 (cAMP responsive element binding protein 3 like 2)
- CITED2 (Cbp/p300 interacting transactivator with ED-rich tail 2)
- SLC7A5 (solute carrier family 7 member 5)
- UBA6 (ubiquitin like modifier activating enzyme 6)
- NUP58 (nucleoporin 58)
- TUFT1 (tuftelin 1)
- SND1 (staphylococcal nuclease and tudor domain containing 1)
- DNAJC5 (DnaJ heat shock protein family (Hsp40) member C5)
- CTNNB1 (catenin beta 1)

Decreased expression (100):
PDE4D FN1 CD55 PSD3 CDH11 PLCB1 COL5A2 EFNA5 SMYD3 PDE3A NALF1 PDE10A NAMPT GDA ADAMTS6 ZC3HAV1 CYP1B1 SPOCK1 SEMA3A PLEKHA5 HSPA5 IGFBP3 HSP90B1 MAML3 RASSF8
ASPH PITPNC1 TXNRD1 CDH13 CANX SLC7A11 COL8A1 SLC7A2 DST CSGALNACT1 PCBP3 P3H2 GAPDH EPB41L3 NRCAM TMSB10 SERPINE2 MYOF RBMS3 PBX1 DPP10 ASH1L VIM PM20D1 SLC39A8
SLC2A13 SLC44A1 NPAS2 NCOA7 FNDC3B TMX4 ZEB2 NCKAP5 TFPI2 KIAA0825 PDE7B PTPN12 RTN1 IGF1R CDC42BPA PTPRM CTNND2 DGKD B2M DOCK4 ANTXR1 FNDC3A AGAP1 PALLD COL4A5
BCAS3 PTMA S100A6 ELL2 BASP1 ADGRB3 WSB1 SCD LAMC1 SCN3A MAP4K4 LAMA1 DOCK5 ANK3 PDE1C HLA-B PTGR1 PRKN MDM2 NHS TFPI PDLIM5 NF1 CACNA2D3 OSMR
